Organism: Homo sapiens
Source: Enrichr library RNAseq Automatic GEO Signatures Human
Set type: genes differentially expressed between conditions of a GEO RNA-seq study

Up-regulated or higher (250):
ABCB9, ABHD14A-ACY1, AC004980.9, AC005154.7, AC007192.4, AC007906.1, AC010980.2, AC011330.5, AC069282.6, AC092651.1, AC096949.1, AC241377.1, ACP7, ADCY2, AL034550.1, ANGPTL3, ANKRD22, ANPEP, ANTXR2, AOX1, AOX2P, AREG, ARF3, ARHGAP26, ARHGDIB,
ARHGEF33, ARNT2, ARSA, ASCC2, ATF5, BFSP1, BTBD2, BTNL9, C2orf15, C7orf25, C8orf33, C8orf76, CAPN5, CCDC106, CCR10, CD163L1, CD274, CDH7, CDH8, CEMIP, CERS1, CH17-264B6.4, COL13A1, COL6A1, COL6A2,
CPLANE2, CR2, CREB3L1, CSF1, CT62, CTC-455F18.3, CX3CL1, CXCR6, CYGB, DMBT1, DNAAF3, DNAJB13, DNAL4, DOCK6, DPH5, DPP10, DUSP6, DYRK1B, EDA, EDN2, ELAVL2, ENC1, ERO1B, FAM110A, FAM131C,
FAM222B, FBXL14, FBXL8, FCGRT, FCHO1, FCRL2, FDFT1, FOSL1, FSCN2, FSD2, FTCDNL1, FZD8, GALK2, GCNT1P3, GJB3, GJD3, GLUD1P3, GNG4, GPR3, GPR39, GPR61, GTF2H2B, GTF2H2C, H2BC20P, HAS3,
HAUS7, HINT2, HLA-DOB, HOXA1, HPS3, IL23A, IL7R, ITGA10, ITGB2, JMJD7, JOSD2, KLHL26, KNOP1P2, KRT16, KRT8P12, LA16C-431H6.6, LAIR1, LCP1, LDHB, LGALS4, LIN7B, LRFN3, LRRC46, LSM12P1, LYPD8,
MARCHF2, MARK3P1, METTL27, MFSD1P1, MMP1, MS4A2, MYH15, MYPOP, MYZAP, NAT1, NIPAL2, NPAS2, NPHP3-ACAD11, NPIPB11, NUTM2A, NUTM2E, OSBP2, OTUD7A, PADI1, PADI3, PANO1, PCP2, PCSK5, PDE2A, PDZK1P1,
PGAP2, PIGZ, PLA2G4B, PLCD1, PLEK2, PMF1-BGLAP, POC1B-GALNT4, POFUT2, PRR27, PSCA, PTGDS, RAC2, RDH16, REP15, RGPD3, RIMBP3B, RIPK4, ROBO3, RP1-217P22.2, RP1-7G5.5, RP11-1070B7.1, RP11-1280N14.3, RP11-1415C14.3, RP11-160C18.2, RP11-210N13.1,
RP11-343C2.11, RP11-368J21.3, RP11-401N16.2, RP11-468E2.2, RP11-483G21.3, RP11-496H1.1, RP11-497H16.5, RP11-529K1.3, RP11-564D11.3, RP11-805L22.2, RP11-834C11.7, RP11-949J7.8, RP4-777O23.3, RSPH10B, RUMY1, RUMY2, RUMY3, RUMY4, SAMD10, SEMA3G, SEMA4B, SENP3-EIF4A1, SERPINB7, SERPINE3, SIN3A,
SLAMF9, SLC14A1, SLC16A5, SLC16A9, SLC45A3, SLC9B1, SLITRK2, SMIM11B, SMTN, SOX5, SPDYE2B, SPRY4, SRCAP, SSPOP, SYTL3, TBC1D25, TBC1D26, TCAF1, TEX35, TGM2, TICAM2, TMC8, TMED1, TMEM91, TRAF3IP3,
TRAPPC6A, TREM1, TRIM34, TRPM4, TSPAN1, TTLL11, TUBB3, TUBGCP2, TUNAR, ULBP3, UPK3BL1, UTS2, VGF, WASH4P, WDR83, WFDC3, ZFP42, ZG16B, ZNF185, ZNF34, ZNF439, ZNF559-ZNF177, ZNF565, ZNF569, ZNF850

Down-regulated or lower (250):
IL32 DISP1 SLC25A41 NPY4R2 PSMC5 CHRDL2 WDR72 F10 FSTL4 SPDYE2 HSPA1A GALNTL6 CACNA2D4 RIMS3 HMGN5 SLC22A4 ACTC1 PRG4 ALDH3A1 RP11-157K17.5 ST14 KLRC4-KLRK1 NINL FAM153A C1QTNF3-AMACR
HNRNPD C4B_2 CNN1 KRT86 SLC7A5 STAT5B EDN1 CD82 DOK4 ZNF177 TMPRSS11B ASB14 RP11-466H18.1 TM6SF1 PCDHAC2 MFAP5 DAG1 HTN3 INHBE ZNF229 FGL1 RP4-569D19.5 TMEM213 COL4A4 C2orf42
PAK6 EGF MCF2L HOXC4 GABRA2 HHIPL2 ALPP RGPD2 MARCHF10 PLA2G3 SOX2 MYH4 BBC3 TUBA1A SORCS1 FAIM2 TRIM29 GPX4 PDZK1 RP11-228M15.1 CLTA MYO18A AC005943.2 ADAT3 SAMD11
MAPK4 GGNBP2 PCDHGA10 KCNRG ZNF746 RP11-299J3.6 STOX2 FGF21 NTS RP11-111K18.1 MAP2 KIAA0319 AKR1C3 TMEM25 AFF3 HUS1B COL3A1 PCSK9 RP11-411B6.6 HNRNPA1P33 HEPHL1 PDPK1 PHOSPHO1 LAMP3 CD276
GOLGA2P7 GCNT3 C4BPA RIC3 SCN1A TNFSF10 SVOPL PON1 RP11-162P23.2 SPMIP11 PITX3 PKDCC CTSO KLRC4 PRKCB CFI NIBAN2 SRSF3 LUM NPR1 PLA2G2D CRYAB IGFBP5 FOLR1 ROS1
RP11-213G2.1 SNAI2 TP53INP1 PRSS8 NSRP1P1 TBC1D3I OLFM1 RP11-366M4.11 CPLX3 HMCN1 CENPS-CORT RPL41P2 SRRM4 SYCP2 CRB1 TP73 MYT1L ZNF619 KCNK15 ADH5 TMEM100 SLC60A1 CAMK4 SCOC PDGFRB
LBH SCARA5 GLYATL1 AKR1C1 CICP14 HLA-DPB1 TYRP1 SCN9A ZNF385D RP11-424C20.2 ZRSR2P1 OTOGL AARD MAGEB10 UBB GREP1 SCN2A SLC15A1 TMEM52B RGL1 PLIN1 LGSN MEOX1 GALNT4 NOTUM
GABRG2 CTC-303L1.1 HSPA1B MUC1 LMAN1L TINCR NDRG2 RP4-613B23.5 PZP2P IGSF10 CMTM8 LOC102724560 PRSS56 OR7E94P SLC8A3 SULT1A1 FBLN5 KIAA0930 APLP1 GNB1 TNFRSF11B VN1R1 CCDC138 CASS4 RIC8A
SYTL5 RP1-272E8.1 CCDC102A AC026348.1 MAP2K6 AC068533.7 TMOD1 SEPTIN3 NANOS3 ATOH8 VEPH1 CD74 COL25A1 GPR78 DGKB PSMC3 AL109923.1 ZNF425 TJP3 CD83 CTDSP2 PLIN4 EPHA5 GCSHP5 PPP3R1
GREM2 CHI3L2 HLA-F CEBPA RARB LPAR1 MFAP4 SPARC SLX1B IP6K2 FOXQ1 H4C14 ALPI SPATA31G1 SIX5 H3-3B DEFB1 AL928654.7 ZNF319 RIBC1 TRMT5 CTB-50E14.5 APBB1 PRRX1 SQSTM1

Set: Mediated Microrna Arm-Imbalance Gastric GSE133629 1
Study: GSE133629
